Organism: Homo sapiens
Source: Harmonizome dataset LINCS L1000 CMAP Chemical Perturbation Consensus Signatures
Set type: small molecule perturbation
Association: gene-small molecule associations by differential expression of gene following small molecule perturbation
Measurement: gene expression by L1000 assay

Increased expression (160):
FJX1, SENP7, CHST2, MRPL24, ETV6, RNF170, TEAD1, METRN, CD7, MRPL34, PRMT3, UBE2N, SLC6A4, GNG10, UBA3, ENTPD1, TM4SF1, RAB40AL, MRPL3, METTL5, SUCLG2, TBL1XR1, TMEM106B, ATG3, MCAM,
NFKB2, NOC3L, AQP4, OSGEPL1, FBXL8, CASP1, MPZL2, HIGD1B, ETV3, FAM216A, MRPS15, PON2, OTOF, PPP1R37, C1GALT1C1, QPCTL, NUP37, GEMIN6, EMID1, FBXW4P1, DMAC2L, IFNA6, MRPL42, TNFRSF10C, LGALS3,
NEU2, TNFAIP2, POT1, GPALPP1, LGALS1, NAMPT, WASHC3, TFPI2, AOAH, ETS1, POLE2, WWTR1, CHCHD3, ZSWIM1, CD47, PDZD7, TRIO, LIMS1, RRAS, FHL2, CDC14A, BRD7P3, LPAR6, PSMD14, TMEM126B,
FBXW10B, MPG, STMN3, PEX3, SORD, KRT7, PWP1, KANK3, CCZ1B, NDUFAF1, DUS4L, UQCRQ, ADAMTS8, ACTB, NPR3, GRSF1, HIGD1A, FGF20, ALDH1A3, UBE2J1, REL, DSG3, GNAT1, HEMK2, NAAA,
PIGQ, FOLR1, HEY2, THYN1, MID1, SMS, INPP4B, CYP1A1, SLC9A7, TBX4, MSLN, TRMT61B, MEAK7, CD46, SCRN3, DNASE2, SFN, PTGER2, ASMTL-AS1, TIMM17A, NECTIN3, SLC34A2, TUSC3, DHRS12, IGF1R,
CAVIN2, UEVLD, CD86, RFXANK, LBR, REXO5, FN3K, FBXO22, ADH5, SKIC8, RAB32, PLEKHA4, SNRPE, PIK3C2A, MRPS30, MIPEP, CRYZL1, PDE4D, CRYBB3, PSMA2, BMP5, TSKS, HDAC2, NIPSNAP2, SRPX2,
RHOBTB2, NIT2, ARRB1, MRPS22, FIS1, NUBPL, CGA, ZNF593, P2RX4, ENOPH1

Decreased expression (239):
BAZ1B, PRTN3, TYW1, ZNF574, MAP1A, XKR8, ZNF335, CXXC1, CLSTN1, BAG6, ZBTB40, TESK1, USP11, ELANE, CDKN1A, TBC1D2B, ZNF107, WAS, SCUBE3, KLHL18, TTC3, SUPT5H, CAMP, MYBL2, SON,
SRRT, PHGDH, MAT1A, NUCLEOLIN, SIRT7, AHSA1, PPP6R3, NXF1, DDX24, NPIPA1, NCOA3, FKBP4, BST1, DLG3, UBE2O, ZXDC, ESPL1, CDC25A, PRDM2, ATG13, SNRNP200, TRIM27, ZNF384, PHF8, PRPF8,
TREML2, ILF3, HECTD3, AZU1, GREM1, ZNF408, EPX, RBM25, AKAP9, TBC1D13, CCDC93, PRRC2B, SEC14L1P1, ZNF24, F5, CLASP1, HCFC1, TMEM214, GPBP1L1, RAF1, UBA1, AFTPH, ERCC5, DENND4B, CYB5R3,
ARHGAP33, SLC25A28, HJURP, SPAG5, SLC36A1, SMAD5-AS1, MKI67, RAPGEFL1, PKD1P1, POLDIP3, SF3B3, GNAI2, MLEC, KMT2B, VPS39, PHLPP2, GPATCH1, HDLBP, CLK3, KIF4A, ZNF16, ZNF142, MYO9A, PLCL2, PGLYRP1,
SLC29A3, UBE2C, BANP, MIER2, C14orf132, SLC39A14, RING1, FAM53B, SETD2, LIG1, CDK12, OS9, ZNF324, SEC16A, PPIP5K1, YJU2B, AQP1, DAXX, VPS52, NFYC, PRCC, ZNF215, EEIG1, NPHP4, NSUN5,
VPREB3, SNHG14, STARD5, RNASE2, EIF3K, GDI2, MRNIP, HNRNPUL1, HIC2, SND1, NUMA1, CD27, EIF3L, PYHIN1, GLG1, MORC2, RBPJ, CS, KMT2A, EIF4A3, MARS1, ALDH5A1, PIAS1, TSPYL2, ORC1,
PLCG2, ZCCHC14, TAF4, TRIM26, COQ8A, TTR, HOXC11, AUP1, HMGXB3, PPFIA1, SLC30A3, TERF2IP, TJAP1, SCMH1, TSC1, ZHX2, WDR37, RFWD3, TRIM28, CRY2, SP140L, FAM20B, AEBP1, RNASE3, YLPM1,
TCP1, CYP4F3, ADAR, B4GALT3, CD74, CDK5RAP3, ZNF331, RUSC2, IRAG2, AMPD2, CNOT4, RGS13, ZC3H3, TROAP, CRELD1, CCT3, ERCC3, DSCR4, ANXA10, RANGAP1, ARCN1, LANCL2, FOXJ2, DCTN1, TRANK1,
SLC43A1, VAMP1, LUC7L, YY1AP1, ARHGEF2, USP22, CASC3, CPSF1, ACVR1B, CNOT9, PCF11, MBD4, DPF1, ALB, USP47, SATB1, ZBTB39, FOCAD, GOSR1, TMBIM6, PKMYT1, FAM168B, NTSR1, CLTA, SAA4,
ARSB, GYS1, CLK2, HPX, PASK, LRRC47, ELMO2, HLX, GSE1, SART1, DHX29, VCP, PEBP1, NKRF

Gene list: BRD-K04848570
